# Pericentric Satellite Double-Stranded Stranded-Rnaseq GSE114938 1

Organism: Homo sapiens
Source: Enrichr library RNAseq Automatic GEO Signatures Human
Set type: genes differentially expressed between conditions of a GEO RNA-seq study

Up-regulated or higher (250):
CCNL1, KCTD12, SUPT6H, SFT2D2, ZNF207, WDR43, RAPGEF2, SLC2A3, HSPA5, SLC25A44, KHDC1L, BRWD3, U2AF2, HNRNPF, PRAMEF14, NOP58, SAMD8, TRIM53CP, PRAMEF1, GTPBP4, RFPL4A, FAM32A, RFPL4B, EIF5A, H3-3A,
KLHL15, PEG10, SF1, CLK1, BAZ1A, TRIM43CP, FAU, FXR1, NFYA, CNNM4, HSPA2, SSU72L4, ZFYVE1, SRRM2, NUDT4, ATOSA, TP53BP2, COL3A1, EIF1, PLOD2, CTNNAL1, MED13, SOX9, RAB11FIP1, YTHDC1,
HEXIM1, RND3, AHR, HBP1, NOLC1, DLC1, EIF4A3, MAP1LC3B, KLHL21, TCP1, SIAH1, C8orf33, KPNA2, SON, DDX3X, EGR1, YTHDF3, NRDE2, KLF3, PLEKHM1, HLA-E, DIS3, KDM4E, NXF1, MBD3L3,
SNIP1, ZSCAN5DP, SBNO1, EIF4A1, TRIM49D2, HIPK3, ILF2, ZNF217, RBBP6, CCNA1, ZSCAN4, ENAH, CTR9, YME1L1, SLIT2, NECTIN3, GTF2F1, MBD3L5, MBD3L2, SRRT, DDX5, GLUL, FAM90A28P, HSP90AA1, RSL1D1,
FOS, PRDX1, HNRNPM, AVPI1, PRNP, BTAF1, PNP, H2AZ1, SMG1, ARC, AKAP17A, EAF1, HSPH1, WDR45B, AHCTF1, SLC12A2, DDX10, DNTTIP2, RP11-366M4.8, NT5C1B, MCL1, SCYL2, ENC1, ATP11B, DNAJB1,
TFRC, MAN2A1, UBB, OXSR1, TRIM49, SDCBP, ATG14, RSRP1, BASP1, SAT1, RP11-432M8.17, CS, PCSK5, RSRC2, SPTY2D1, RYBP, RBM39, SNRNP70, ACAP2, PPP2CA, AFF4, BTG1, TRIM53AP, SFPQ, CPEB2,
RP11-554D14.4, CD55, ARHGEF3, DBR1, PLLP, ADPGK, TUBB4B, PABPN1, PTP4A1, DNAJA1, MYC, TRA2B, ZC3H11D, ZNF551, HNRNPC, RBM4, WDR47, MFN1, ATP5F1B, TRIM43, HSPA1A, ODC1, PNPLA8, PRAMEF8, RGS4,
DDX21, YPEL5, CWC15, ELL2, TRIM49C, GOLGB1, API5, SAP18, UBC, PHLPP1, TRIM49B, SIRT1, MAN1A1, CYCS, FNBP4, PSME4, CHORDC1, HBEGF, IL6ST, RBM25, PPP1R15A, TRIM49D1, NANS, RRAD, PKN2,
PRAMEF12, NAMPT, PRAMEF5, OSBPL8, ROCK1, RCOR1, SLU7, ZFAND5, KMT2C, TRIM53BP, YTHDF2, PRAMEF25, NUP153, SLC34A2, RP11-321E2.13, HNRNPU, KDM5A, YY1, SYNJ1, DHX9, SGK1, BRD2, RRN3, PUM1, CPEB4,
TRIM43B, AKAP12, BOD1L1, PDGFRA, SRSF8, PRAMEF9, BZW2, UBE2S, TFIP11, HSPA1B, DSP, ALYREF, EXOSC10, KDM5B, RFPL2, ZNHIT6, ZNF622, SQSTM1, IFRD1, TAF4B, HSPA8, SERINC5, TOP1, DDX24, LSG1

Down-regulated or lower (250):
CDK4, DSEL, TUBA1B, NFIC, LMNB2, MICAL2, AJUBA, HDAC7, SEPTIN11, LSP1, H4C3, JPH2, LMNB1, TPM4, SERPINE1, TNFRSF1A, DDR2, PLPP3, RRBP1, GFRA1, TPM1, HIPK2, MICAL1, SIX2, ZNF395,
ADAMTSL1, TUBB, GAPDH, CREB3L2, VCAN, CSF1, XPO1, PDXK, MARCKS, PDLIM7, TNS2, FAT4, ID3, ANTXR2, ZEB2, ACTC1, GAS6, H4C14, TRAM2, ATOH8, KANK2, NOG, PALLD, PLEKHA2, RASA3,
TERT, PXN, HIF1A, SPTBN1, ADARB1, ANXA6, LOXL1, TUBA1A, DDX17, TNIP1, ARHGEF28, TACC1, CCND1, SYNE1, MACF1, NNMT, PPFIA4, H3C15, B3GALT2, HERPUD1, WEE1, AR, STEAP3, TNS3, NDST1,
NSD2, THBS1, SPTAN1, GASK1B, UHRF1, SKP2, MAP4, BCL9L, H1-2, ATP2B1, TGFBR2, MSI2, ANKRD28, SYNPO2, ARHGEF2, ENG, DAAM2, CAV1, CDH15, LRP1, KNL1, CBX5, TOP2A, NIBAN2, RAB11FIP5,
MYOD1, HAS2, MRPS31P5, H1-5, MAP7D1, KCNJ6, CEMIP, ZFP36L1, FOSL2, MYO18B, RFTN1, HSPG2, SHISA9, MYH9, STARD13, RUNX1, NUCKS1, DPYSL2, ANTXR1, ALDH3B1, ANKRD1, CCDC80, ZMIZ1, LDHA, MXRA8,
AHDC1, MTCL2, BOK, H2AC11, FAT1, SEPTIN9, MTSS2, MKI67, SIRPA, CCBE1, TNS1, COL8A1, IRS1, ZHX3, MYLK, MSTN, MYOF, ADAR, ALPK2, TANC2, LMO7, CSPG4, NES, VIM, MAP1A,
H1-4, LASP1, CNN2, GYS1, RNF213, SLC8A1, PPP1R14B, DES, CHST3, SIX1, PCNX4, MPRIP, SORT1, GRAMD2B, TNRC18, BCL2L1, ZBTB20, NPTX2, TRIOBP, PLXNA1, PLXNB2, SGCD, CDC42EP1, FOXN3, RTL10,
ANLN, COL1A2, PKD1, GPX8, KANK1, ITGA3, UBTF, WASF2, AXL, DAB2, CLIC1, NCOR2, FLNA, LZTS2, TUBB6, ATL3, ZBTB4, H3C14, DDIT4, PPP1R18, MYF5, TLN1, STC2, PRUNE2, SLC16A3,
PLEC, LIMA1, CCDC9B, SSH1, SULF1, INF2, NAV1, H2BC4, PLAU, SLC44A2, CCN1, CAPN2, CAVIN2, PPP1R9B, PLEKHA6, CDH4, LMNA, SNAI2, ARHGEF17, NAV2, CREB3L1, LZTS1, LMO3, AHNAK, KIRREL1,
CTIF, DMPK, DVL3, H3C2, CDC42EP3, OXTR, FBN1, NFIX, IP6K3, NEK6, SMAD3, ABL1, SDC3, CXXC5, ZNF462, FLNC, EHD2, TAGLN2, ARRDC4, TXNIP, H2BC18, BACE1, AHNAK2, MIDEAS, IQGAP3

Study: GSE114938
